# oxymetazoline-1431

Organism: Homo sapiens
Source: Harmonizome dataset CMAP Signatures of Differentially Expressed Genes for Small Molecules
Set type: small molecule perturbation
Association: gene-small molecule associations by differential expression of gene following small molecule perturbation
Measurement: gene expression by microarray

Increased expression (97):
TCL1A, ILRUN, ZNF688, CD86, DDX3X, SYMPK, FAM162A, MBIP, SLC12A4, FST, RHOH, DST, HDAC5, GSK3A, MKS1, OR2H2, FJX1, XPNPEP3, AK2, PSG11, DUS2, SRPK2, ACTC1, PECAM1, YWHAH-AS1,
PCIF1, ZNF783, TRIM66, GANAB, PPP1R3D, SH2D1A, ZNF224, TFE3, HBS1L, SNORA21, SCD, ERCC4, E2F4, GAB2, ARVCF, PRIM2, STK16, NOP16, PDLIM5, CYB561, RPL13P5, MAPKBP1, LLGL1, ATG13, MET,
PLEKHG3, FBXL18, EFCAB14, JAK2, MAP2K5, EGR4, EEF1A2, NFATC2IP, GRB7, INPP4A, GCAT, LAD1, TUBB3, FN1, RAPGEF2, KIZ, FAM174C, URI1, MEF2C, ZC3H12A, PTGDS, UNC45A, GRK3, RASSF4, DCAF15,
FCAR, PICALM, CNOT4, TINF2, WHR1, GOLGA4, MYO15A, PPFIA1, PCSK7, ELF2, BAZ2A, PTMA, POLG, SPIDR, GPRIN2, NDRG2, BAX, PHKA2, CASP10, PRB1, ZNF337, ZIM2

Decreased expression (99):
- ACADM (acyl-CoA dehydrogenase medium chain)
- ACTL6A (actin like 6A)
- ANKRA2 (ankyrin repeat family A member 2)
- AP5S1 (adaptor related protein complex 5 subunit sigma 1)
- ARB2A (ARB2 cotranscriptional regulator A)
- ARFGAP3 (ARF GTPase activating protein 3)
- ARMC7 (armadillo repeat containing 7)
- ASB8 (ankyrin repeat and SOCS box containing 8)
- ATF1 (activating transcription factor 1)
- ATP8B1 (ATPase phospholipid transporting 8B1)
- AZI2 (5-azacytidine induced 2)
- BEX1 (brain expressed X-linked 1)
- BST1 (bone marrow stromal cell antigen 1)
- CBLL1 (Cbl proto-oncogene like 1)
- CD2AP (CD2 associated protein)
- CDC37L1 (cell division cycle 37 like 1, HSP90 cochaperone)
- CDKN1B (cyclin dependent kinase inhibitor 1B)
- CEP83 (centrosomal protein 83)
- CFAP74 (cilia and flagella associated protein 74)
- CHAC1 (ChaC glutathione specific gamma-glutamylcyclotransferase 1)
- CHST5 (carbohydrate sulfotransferase 5)
- CPOX (coproporphyrinogen oxidase)
- CRIPT (CXXC repeat containing interactor of PDZ3 domain)
- DECR2 (2,4-dienoyl-CoA reductase 2)
- DENND4A (DENN domain containing 4A)
- DNAJB14 (DnaJ heat shock protein family (Hsp40) member B14)
- E2F8 (E2F transcription factor 8)
- EIF1B (eukaryotic translation initiation factor 1B)
- ERBIN (erbb2 interacting protein)
- FCHO1 (FCH and mu domain containing endocytic adaptor 1)
- GPN3 (GPN-loop GTPase 3)
- GPR27 (G protein-coupled receptor 27)
- GTF2F2 (general transcription factor IIF subunit 2)
- GTF3C5 (general transcription factor IIIC subunit 5)
- GUF1 (GTP binding elongation factor GUF1)
- HEATR3 (HEAT repeat containing 3)
- HMGB3P1 (high mobility group box 3 pseudogene 1)
- IFT57 (intraflagellar transport 57)
- IL2RG (interleukin 2 receptor subunit gamma)
- KCNMB1 (potassium calcium-activated channel subfamily M regulatory beta subunit 1)
- KCTD3 (potassium channel tetramerization domain containing 3)
- KIFAP3 (kinesin associated protein 3)
- KLRG1 (killer cell lectin like receptor G1)
- LACTB2 (lactamase beta 2)
- LTN1 (listerin E3 ubiquitin protein ligase 1)
- LYPLA1 (lysophospholipase 1)
- LZTR1 (leucine zipper like post translational regulator 1)
- MAD2L1 (mitotic arrest deficient 2 like 1)
- MED23 (mediator complex subunit 23)
- MED4 (mediator complex subunit 4)
- MEPCE (methylphosphate capping enzyme)
- MYL12B (myosin light chain 12B)
- NAA50 (N-alpha-acetyltransferase 50, NatE catalytic subunit)
- NAPG (NSF attachment protein gamma)
- NCAPH (non-SMC condensin I complex subunit H)
- NUP58 (nucleoporin 58)
- NXPH3 (neurexophilin 3)
- OGFRL1 (opioid growth factor receptor like 1)
- PNRC1 (proline rich nuclear receptor coactivator 1)
- POTEKP (POTE ankyrin domain family member K, pseudogene)
- PPP1CC (protein phosphatase 1 catalytic subunit gamma)
- PPP6R3 (protein phosphatase 6 regulatory subunit 3)
- PSG4 (pregnancy specific beta-1-glycoprotein 4)
- RALA (RAS like proto-oncogene A)
- RANBP6 (RAN binding protein 6)
- RHPN1-AS1 (RHPN1 antisense RNA 1)
- RNF146 (ring finger protein 146)
- RPAP1 (RNA polymerase II associated protein 1)
- RPL26 (ribosomal protein L26)
- RPRD2 (regulation of nuclear pre-mRNA domain containing 2)
- RWDD3 (RWD domain containing 3)
- SDHAF3 (succinate dehydrogenase complex assembly factor 3)
- SLC29A2 (solute carrier family 29 member 2)
- SLC50A1 (solute carrier family 50 member 1)
- SNTA1 (syntrophin alpha 1)
- SPIN1 (spindlin 1)
- STXBP3 (syntaxin binding protein 3)
- TCTN2 (tectonic family member 2)
- TFB2M (transcription factor B2, mitochondrial)
- TMA16 (translation machinery associated 16 homolog)
- TMBIM4 (transmembrane BAX inhibitor motif containing 4)
- TMEM127 (transmembrane protein 127)
- TMEM184C (transmembrane protein 184C)
- TPRA1 (transmembrane protein adipocyte associated 1)
- TYW2 (tRNA wybutosine-synthesizing protein 2)
- UBE2NL (ubiquitin conjugating enzyme E2 N like (gene/pseudogene))
- UPF3B (UPF3B regulator of nonsense mediated mRNA decay)
- WDR11 (WD repeat domain 11)
- WDR5B (WD repeat domain 5B)
- ZCCHC10 (zinc finger CCHC-type containing 10)
- ZEB2 (zinc finger E-box binding homeobox 2)
- ZMYM3 (zinc finger MYM-type containing 3)
- ZNF14 (zinc finger protein 14)
- ZNF250 (zinc finger protein 250)
- ZNF304 (zinc finger protein 304)
- ZNF443 (zinc finger protein 443)
- ZNF606 (zinc finger protein 606)
- ZNF91 (zinc finger protein 91)
- ZNHIT2 (zinc finger HIT-type containing 2)
